# CPC009 PC3 24H-geldanamycin-10.0

Organism: Homo sapiens
Source: Enrichr library LINCS L1000 Chem Pert
Set type: genes differentially expressed after treatment with a drug or compound
Resource: https://clue.io/

Up-regulated or higher (53):
- AAK1 (AP2 associated kinase 1)
- ACAN (aggrecan)
- ACAP1 (ArfGAP with coiled-coil, ankyrin repeat and PH domains 1)
- ADD3 (adducin 3)
- ADH5 (alcohol dehydrogenase 5 (class III), chi polypeptide)
- ALPG (alkaline phosphatase, germ cell)
- AQP8 (aquaporin 8)
- ARID1A (AT-rich interaction domain 1A)
- ATG4B (autophagy related 4B cysteine peptidase)
- ATP1B2 (ATPase Na+/K+ transporting subunit beta 2)
- BLNK (B cell linker)
- BLOC1S1 (biogenesis of lysosomal organelles complex 1 subunit 1)
- BSPRY (B-box and SPRY domain containing)
- C5 (complement C5)
- CASP6 (caspase 6)
- CD82 (CD82 molecule)
- CDC14A (cell division cycle 14A)
- CEBPB (CCAAT enhancer binding protein beta)
- CENPC (centromere protein C)
- CNTN1 (contactin 1)
- CORO1A (coronin 1A)
- CYP51A1 (cytochrome P450 family 51 subfamily A member 1)
- DICER1 (dicer 1, ribonuclease III)
- DKFZP434A062 (uncharacterized LOC26102)
- DNTTIP2 (deoxynucleotidyltransferase terminal interacting protein 2)
- DVL1 (dishevelled segment polarity protein 1)
- EIF4B (eukaryotic translation initiation factor 4B)
- EML3 (EMAP like 3)
- EP400 (E1A binding protein p400)
- FNBP1 (formin binding protein 1)
- FOXJ2 (forkhead box J2)
- GOSR1 (golgi SNAP receptor complex member 1)
- HBBP1 (hemoglobin subunit beta pseudogene 1)
- HSPH1 (heat shock protein family H (Hsp110) member 1)
- IGHM (immunoglobulin heavy constant mu)
- JPT2 (Jupiter microtubule associated homolog 2)
- KLHL21 (kelch like family member 21)
- LEPR (leptin receptor)
- MAN2B1 (mannosidase alpha class 2B member 1)
- MAP2K5 (mitogen-activated protein kinase kinase 5)
- MAPKBP1 (mitogen-activated protein kinase binding protein 1)
- MELK (maternal embryonic leucine zipper kinase)
- NAXD (NAD(P)HX dehydratase)
- NREP (neuronal regeneration related protein)
- PKP3 (plakophilin 3)
- RITA1 (RBPJ interacting and tubulin associated 1)
- RPA2 (replication protein A2)
- SNTB2 (syntrophin beta 2)
- STIMATE (STIM activating enhancer)
- UBE2L6 (ubiquitin conjugating enzyme E2 L6)
- USP14 (ubiquitin specific peptidase 14)
- ZC3H7B (zinc finger CCCH-type containing 7B)
- ZNF586 (zinc finger protein 586)

Down-regulated or lower (80):
- AASS (aminoadipate-semialdehyde synthase)
- ACSBG1 (acyl-CoA synthetase bubblegum family member 1)
- ADAM20 (ADAM metallopeptidase domain 20)
- ADAMTS7 (ADAM metallopeptidase with thrombospondin type 1 motif 7)
- ADAR (adenosine deaminase RNA specific)
- ADCK2 (aarF domain containing kinase 2)
- ANK2 (ankyrin 2)
- AP1M2 (adaptor related protein complex 1 subunit mu 2)
- APMAP (adipocyte plasma membrane associated protein)
- ARHGAP28 (Rho GTPase activating protein 28)
- ASAP3 (ArfGAP with SH3 domain, ankyrin repeat and PH domain 3)
- ASTN1 (astrotactin 1)
- ASXL2 (ASXL transcriptional regulator 2)
- ATF1 (activating transcription factor 1)
- BAG4 (BAG cochaperone 4)
- BAHCC1 (BAH domain and coiled-coil containing 1)
- BNC2 (basonuclin zinc finger protein 2)
- BTC (betacellulin)
- CALU (calumenin)
- CARD10 (caspase recruitment domain family member 10)
- CARMIL1 (capping protein regulator and myosin 1 linker 1)
- CDC14B (cell division cycle 14B)
- CDC40 (cell division cycle 40)
- CDK5RAP3 (CDK5 regulatory subunit associated protein 3)
- CDKN2D (cyclin dependent kinase inhibitor 2D)
- CDS2 (CDP-diacylglycerol synthase 2)
- CEP85 (centrosomal protein 85)
- CEP97 (centrosomal protein 97)
- CFLAR (CASP8 and FADD like apoptosis regulator)
- CHN2 (chimerin 2)
- CIB2 (calcium and integrin binding family member 2)
- CNOT4 (CCR4-NOT transcription complex subunit 4)
- CPNE6 (copine 6)
- CSF2RA (colony stimulating factor 2 receptor subunit alpha)
- DDX31 (DEAD-box helicase 31)
- DLEC1 (DLEC1 cilia and flagella associated protein)
- DNAH6 (dynein axonemal heavy chain 6)
- DNASE1L1 (deoxyribonuclease 1 like 1)
- DUT (deoxyuridine triphosphatase)
- EIF4EBP1 (eukaryotic translation initiation factor 4E binding protein 1)
- EMC9 (ER membrane protein complex subunit 9)
- EN2 (engrailed homeobox 2)
- ENPP1 (ectonucleotide pyrophosphatase/phosphodiesterase 1)
- EPB41L1 (erythrocyte membrane protein band 4.1 like 1)
- ESS2 (ess-2 spliceosome associated protein)
- FOLH1 (folate hydrolase 1)
- GABRG2 (gamma-aminobutyric acid type A receptor subunit gamma2)
- GADD45B (growth arrest and DNA damage inducible beta)
- GAS2L1 (growth arrest specific 2 like 1)
- GJB5 (gap junction protein beta 5)
- GRM8 (glutamate metabotropic receptor 8)
- GRN (granulin precursor)
- GUCY1B1 (guanylate cyclase 1 soluble subunit beta 1)
- HEBP1 (heme binding protein 1)
- HFE (homeostatic iron regulator)
- HLA-DRA (major histocompatibility complex, class II, DR alpha)
- HNRNPH3 (heterogeneous nuclear ribonucleoprotein H3)
- IER3IP1 (immediate early response 3 interacting protein 1)
- IKBKE (inhibitor of nuclear factor kappa B kinase subunit epsilon)
- KIAA0753 (KIAA0753)
- KIF22 (kinesin family member 22)
- KXD1 (KxDL motif containing 1)
- LHX2 (LIM homeobox 2)
- MVB12B (multivesicular body subunit 12B)
- NR1H2 (nuclear receptor subfamily 1 group H member 2)
- NRAS (NRAS proto-oncogene, GTPase)
- OGT (O-linked N-acetylglucosamine (GlcNAc) transferase)
- PPP1R17 (protein phosphatase 1 regulatory subunit 17)
- PSMG1 (proteasome assembly chaperone 1)
- RAB27A (RAB27A, member RAS oncogene family)
- RPL10L (ribosomal protein L10 like)
- RUVBL1 (RuvB like AAA ATPase 1)
- SEC63 (SEC63 protein translocation regulator)
- SLC17A7 (solute carrier family 17 member 7)
- SPAG7 (sperm associated antigen 7)
- SYTL2 (synaptotagmin like 2)
- TGFBR2 (transforming growth factor beta receptor 2)
- TM9SF1 (transmembrane 9 superfamily member 1)
- TMEM230 (transmembrane protein 230)
- TRIB1 (tribbles pseudokinase 1)
